Organism: Homo sapiens
Source: Harmonizome dataset CMAP Signatures of Differentially Expressed Genes for Small Molecules
Set type: small molecule perturbation
Association: gene-small molecule associations by differential expression of gene following small molecule perturbation
Measurement: gene expression by microarray

Increased expression (100):
- HSP90B1 (heat shock protein 90 beta family member 1)
- SIRT5 (sirtuin 5)
- ZNF675 (zinc finger protein 675)
- SCARB2 (scavenger receptor class B member 2)
- NEK1 (NIMA related kinase 1)
- PRKAR1A (protein kinase cAMP-dependent type I regulatory subunit alpha)
- NUP160 (nucleoporin 160)
- NUS1P3 (NUS1 pseudogene 3)
- CASP2 (caspase 2)
- MLH3 (mutL homolog 3)
- YKT6 (YKT6 vesicular SNARE protein)
- PGM3 (phosphoglucomutase 3)
- MT1X (metallothionein 1X)
- EWSR1 (EWS RNA binding protein 1)
- VPS26C (VPS26 endosomal protein sorting factor C)
- BCAT1 (branched chain amino acid transaminase 1)
- VAMP2 (vesicle associated membrane protein 2)
- PRNP (prion protein (Kanno blood group))
- NIPSNAP3B (nipsnap homolog 3B)
- ARL1 (ARF like GTPase 1)
- PTAFR (platelet activating factor receptor)
- FOSL2 (FOS like 2, AP-1 transcription factor subunit)
- ATP13A3 (ATPase 13A3)
- GLG1 (golgi glycoprotein 1)
- PIP5K1A (phosphatidylinositol-4-phosphate 5-kinase type 1 alpha)
- JAG1 (jagged canonical Notch ligand 1)
- MLLT10 (MLLT10 histone lysine methyltransferase DOT1L cofactor)
- DNAJB12 (DnaJ heat shock protein family (Hsp40) member B12)
- DDX3X (DEAD-box helicase 3 X-linked)
- LMAN1 (lectin, mannose binding 1)
- ICAM4 (intercellular adhesion molecule 4 (Landsteiner-Wiener blood group))
- COPA (coat protein complex I subunit alpha)
- H2BC8 (H2B clustered histone 8)
- MFN2 (mitofusin 2)
- MYDGF (myeloid derived growth factor)
- FNDC3A (fibronectin type III domain containing 3A)
- NXT2 (nuclear transport factor 2 like export factor 2)
- TMED2 (transmembrane p24 trafficking protein 2)
- MT1E (metallothionein 1E)
- RUNX1 (RUNX family transcription factor 1)
- PCM1 (pericentriolar material 1)
- ATP8B2 (ATPase phospholipid transporting 8B2)
- WIPI2 (WD repeat domain, phosphoinositide interacting 2)
- TRAM1 (translocation associated membrane protein 1)
- MT1H (metallothionein 1H)
- HEMK2 (HemK methyltransferase 2, ETF1 glutamine and histone H4 lysine)
- RRN3P1 (RRN3 pseudogene 1)
- CASP8 (caspase 8)
- FKBP8 (FKBP prolyl isomerase 8)
- PDE4B (phosphodiesterase 4B)
- RPL7 (ribosomal protein L7)
- NAB1 (NGFI-A binding protein 1)
- INF2 (inverted formin 2)
- HOXA5 (homeobox A5)
- CRISPLD2 (cysteine rich secretory protein LCCL domain containing 2)
- CR1 (complement C3b/C4b receptor 1 (Knops blood group))
- CLCN7 (Cl-/H+ antiporter 7)
- TNFSF14 (TNF superfamily member 14)
- TNFRSF12A (TNF receptor superfamily member 12A)
- AP4S1 (adaptor related protein complex 4 subunit sigma 1)
- NRP1 (neuropilin 1)
- ING4 (inhibitor of growth family member 4)
- NFYA (nuclear transcription factor Y subunit alpha)
- MED20 (mediator complex subunit 20)
- SH3BP2 (SH3 domain binding protein 2)
- MT1G (metallothionein 1G)
- IGLL3P (immunoglobulin lambda like polypeptide 3, pseudogene)
- CSF2RA (colony stimulating factor 2 receptor subunit alpha)
- PEX1 (peroxisomal biogenesis factor 1)
- FEZ2 (fasciculation and elongation protein zeta 2)
- RNF6 (ring finger protein 6)
- VPS37A (VPS37A subunit of ESCRT-I)
- MCL1 (MCL1 apoptosis regulator, BCL2 family member)
- ABCA1 (ATP binding cassette subfamily A member 1)
- RBKS (ribokinase)
- CRKL (CRK like proto-oncogene, adaptor protein)
- RAB23 (RAB23, member RAS oncogene family)
- CDC14A (cell division cycle 14A)
- DNAJB9 (DnaJ heat shock protein family (Hsp40) member B9)
- CDK2AP2 (cyclin dependent kinase 2 associated protein 2)
- BRD3OS (BRD3 opposite strand)
- MT1HL1 (metallothionein 1H like 1)
- MIA2 (MIA SH3 domain ER export factor 2)
- CEP72 (centrosomal protein 72)
- SNAI1 (snail family transcriptional repressor 1)
- BTN3A1 (butyrophilin subfamily 3 member A1)
- GLE1 (GLE1 RNA export mediator)
- RNGTT (RNA guanylyltransferase and 5'-phosphatase)
- MT1F (metallothionein 1F)
- SRSF1 (serine and arginine rich splicing factor 1)
- MT2A (metallothionein 2A)
- ARHGDIA (Rho GDP dissociation inhibitor alpha)
- FLOT1 (flotillin 1)
- TRIM36 (tripartite motif containing 36)
- MAP4 (microtubule associated protein 4)
- THBS1 (thrombospondin 1)
- GTF2I (general transcription factor IIi)
- ADAM28 (ADAM metallopeptidase domain 28)
- PPP4R3A (protein phosphatase 4 regulatory subunit 3A)
- CUL4B (cullin 4B)

Decreased expression (100):
MBIP, PPFIA4, PCBD1, ARHGEF1, ZNF606, POMGNT1, RGP1, QPRT, DEAF1, PIGT, VSIG4, CNP, VAT1, GRWD1, LMNB2, THEM6, C3, INPP4B, POMZP3, ZBED1, PNPLA6, BRPF1, GSDMD, SLC39A4, C5AR1,
SEC31B, WDR6, SLC9A1, ATG9A, MATK, PRKD2, NBEAL2, NAA80, SYNGR2, LMNB1, TM7SF3, PDLIM2, LDAF1, TNFSF13, MBTD1, CHMP7, BTBD18, PITRM1, ETAA1, LAMP5, CPSF7, KDM5C, STIM1, ZNF408, ZC3H12A,
ALPK1, GRINA, TLE5, S100A6, BBC3, KAT2A, CHD8, MRNIP, RPP25, DENND1C, DIP2A, TAOK1, SLC39A7, USB1, POTEKP, MGMT, RNASEL, TERT, GNL1, TIMM50, ENTREP3, PELP1, ZNF223, TMUB2, SLC2A6,
NHERF1, PTDSS2, EOGT, MTHFS, HIVEP3, KEAP1, PLCB3, AMPD2, MRM1, RHBDF1, WBP2, C6orf47, RCC1L, AGBL5, MCMBP, USP20, ACVR2B, PHLPP1, TNNT1, NSD1, ASB13, MRPL4, GRAMD4, BAHD1, IRF8

Gene list: estradiol-1299
